Macular degeneration C0024437 human GSE1719 sample 46
Homo sapiens, Enrichr library Disease Perturbations from GEO

Study: GSE1719
Set type: genes differentially expressed in disease samples or models against controls
Resource: http://www.ncbi.nlm.nih.gov/geo/

Up-regulated or higher (263):
ACTB ACTG1 ADM ADRM1 AHSA1 AKR1B1 AKR1C1 AKT1 ALAS1 ALDOA ANPEP ANXA2P3 AP2S1 ARNT2 ARPC1B ATP1B3 ATP6V0B ATP6V0C ATP6V0E1 ATP6V1A ATP6V1B2 ATP6V1E1 ATP6V1F BASP1 BCAP31
BICC1 BNIP3L BTG1 C1D CCT2 CCT3 CCT8 CD44 CD81 CDC37 CDIPT CDKN1A CEBPB CEMIP CLIC1 CLN3 CLTA CNBP COL1A1 COL6A3 COX7A2L COX7C CRYAB CSRP2 CSTB
CTSL CXCL8 CYP1B1 DAD1 DAZAP2 DDX21 DHRS7 DNAJA1 DNAJB1 DUSP1 DUSP5 EEF1B2 EEF1D EI24 EIF3D EIF3E EIF3H EIF3I EIF3M EIF4A2 EIF4B EIF4H EIF6 ELOB ELOC
FAM50A FAU FGF7 FIP1L1 FKBP4 FOS G3BP2 GABARAPL1 GLA GLUL GNG11 GNPDA1 GPR176 GREM1 GSTO1 H2AC18 HBP1 HDAC5 HEG1 HMGA1 HMGB2 HMGN1 HMOX1 HNRNPA2B1 HNRNPCL1
HOMER3 HSP90AA1 HSPA1A HSPA1B HSPA6 HSPE1 ID1 ID3 IER2 IER3 IFIT3 IGFBP3 IL13RA2 IL1R1 IRAK1 ISG15 IST1 ITGB5 JUNB KLHL21 LDHB LGALS3 LPXN LRRC15 LYPLA2
MACROH2A1 MAFF MAP1LC3B MAP2K1 MARCKSL1 MCL1 MDK MIF MMP1 MMP14 MMP3 MYOF NACA NAP1L1 NBL1 NBPF9 NCOA4 NDRG1 NDUFA1 NFIL3 NPC2 NPTX1 NQO1 NXF1 ODC1
PALM2AKAP2 PFDN5 PGD PHB2 PHF1 PHLDA1 PITRM1 PLAUR PLEKHM2 PLIN2 PNP PNPLA2 POLR2F PPIA PPP1R15A PRDX1 PRRX1 PSMA6 PSMB2 PSMB3 PSMB4 PSMB5 PSMB6 PSMC1 PSMD2
PSMD3 PSMD8 RAB13 RAB31 RAB9A RETREG3 RIN2 RND3 RPL14 RPL18 RPL21 RPL23 RPL23A RPL24 RPL27A RPL34 RPL35 RPL36A RPL36AL RPL37 RPL37A RPL41 RPL5 RPS15 RPS15A
RPS6 RPS7 RRAD RYBP S100A13 SDCBP SERINC1 SERINC3 SERPINB2 SLC25A46 SLC25A6 SLC3A2 SNORA21 SNRPB SOD1 SP3 SPRY2 SPTLC1 STC1 STC2 STEAP1 STK24 STRAP SULF1 SYPL1
TAF7 TALDO1 TARDBP TCP1 TDP2 TFAP2C TGFBI TGIF1 THBD THBS1 TIMP3 TIPARP TKT TM4SF1 TMEM158 TNFRSF11B TPBG TPT1 TRAF3IP2 TRIP6 TSC22D1 TSPAN4 TXN TXNRD1 U2AF1
UFD1 UPP1 UQCRB UQCRC1 USP11 VDAC2 VDAC3 VIM WBP2 WNT5A XPO1 YWHAQ ZFP36

Down-regulated or lower (337):
AARS1, ACTA2, ACTC1, ACTG2, ACTN1, ACTN4, ACVR2A, ADD3, ADH1A, AEBP1, AFAP1, AGRN, AHNAK, AHNAK2, AKR1C3, AMOTL2, ANGPTL2, ANP32B, ANXA2P1, AOX1, AP2M1, APOD, APP, AQP1, ARHGAP12,
ARHGEF10, ARID5B, ARL2BP, ASNS, ASS1, ATP1B1, ATP5ME, B4GALT2, C1R, CALD1, CALM3, CALR, CALU, CAPN2, CAPNS1, CARS1, CAV1, CAVIN1, CCN2, CCN5, CCND1, CD151, CD63, CDC42EP1, CDH11,
CDK2AP2, CFB, CFL1, CHN1, CKAP4, CLEC3B, CLIC4, CLSTN1, CLU, CNN1, COL15A1, COL16A1, COL1A2, COL3A1, COL5A2, COPS6, COX6A1P2, COX8A, CPE, CPNE1, CPZ, CRABP2, CREB3L1, CRIM1, CRIP2,
CSRP1, CTNNA1, CTSC, CTTN, CYB5R3, DAB2, DAP, DBN1, DDOST, DDR2, DDX39B, DDX5, DHCR24, DNM1, DPT, DPYSL2, DPYSL3, DSTN, DYNLL1, ECM1, ECM2, EEF2, EFEMP1, EHBP1, EIF3CL,
EIF4EBP1, EIF4G2, ELN, EMP3, ENPP2, EPB41L2, EPRS1, FAT1, FBLN1, FBLN2, FBLN5, FBN1, FBXO9, FERMT2, FHL1, FKBP9, FLNA, FLNC, FLRT2, FN1, FSCN1, FST, FTL, FTO, GAA,
GABARAP, GANAB, GARS1, GAS1, GAS6, GDI1, GNAI2, GPAA1, GPC1, GPNMB, GRK6, GRN, GSN, GSTM1, HAX1, HDGF, HLA-A, HLA-F, HLA-J, HSP90B1, HSPA5, HSPG2, HTRA1, HYOU1, IARS1,
ID2B, IFITM2, IGFBP2, IGFBP5, IL32, INHBB, ISLR, ITGA7, JUND, KDELR2, KLC1, LAMA2, LAMA4, LAMB2, LAMC1, LAMP1, LGALS1, LMOD1, LOX, LOXL1, LOXL2, LRP1, LTBP2, MACF1, MAMLD1,
MANF, MAP4, MARCKS, MARS1, MBNL1, MFAP4, MFAP5, MICAL2, MID1, MLEC, MOXD1, MRC2, MTCL1, MTHFD2, MXRA5, MXRA8, MYH9, MYL12A, MYL9, MYLK, MYO1B, NARS1, NDST1, NEK7, NFE2L1,
NOTCH3, NUAK1, OAZ1, OLFML2A, OS9, OSR2, P4HA1, P4HB, PALLD, PAM, PARK7, PARVA, PCK2, PCOLCE, PDGFRB, PDGFRL, PDLIM1, PEA15, PGAM1, PHGDH, PKD1, PKM, PLAU, PLEC, PLOD1,
PLOD3, PLP2, PLXNB2, PLXND1, PPIB, PPL, PRDX4, PRDX6, PRELP, PRSS23, PTGDS, PTMS, PTX3, PXDN, PYCR1, PYGB, RAB11FIP2, RABGAP1, RAD23B, RBM3, RCAN2, RECK, RFTN1, RNF187, ROR1,
RPL10, RPL13A, RPL31, RPLP0, RPN2, RPS10, RPS17, RPS2, RPS21, RPS23, RPS24, RPS27, RPS27A, RPS28, RPS4X, RPS8, RRAS2, RTL8C, RTN4, S100A10, SARS1, SDC1, SDC3, SELENBP1, SELENOW,
SEMA3C, SEMA5A, SEPTIN11, SEPTIN2, SERPINE1, SERPINF1, SERPING1, SH3BGRL, SLIT2, SLIT3, SMTN, SNRPA, SOD3, SORBS3, SPTAN1, SREBF2, SRM, SRPX, SRRM2, SRSF6, STMN2, SVEP1, SYN1, SYNPO, TAF15,
TAGLN2, TAPBP, TARS1, TAX1BP3, TCEA1, TGFB1I1, TGFBR3, THY1, TMED10, TMEM109, TMSB10, TMSB4X, TNFSF4, TNXB, TOMM20, TPM1, TPM2, TSPO, TTC28, TUBA1A, TUBA1B, TUBB2A, TUBB3, TUBB4A, TUBB4B,
TXNIP, UBB, UNC5B, VARS1, VCAN, VCL, WARS1, WDR1, XBP1, YARS1, YWHAH, ZYX
